Organism: Homo sapiens
Source: Enrichr library Gene Perturbations from GEO
Set type: genes differentially expressed after knockdown, knockout, mutation or overexpression of the named gene
Resource: http://www.ncbi.nlm.nih.gov/geo/

Up-regulated or higher (423):
ACVR1, ADAM1A, ADAMTS1, ADAMTS6, ADM, AFAP1, AGO2, AJAP1, AKAP12, ALDH1A3, ALMS1-IT1, ANGPTL4, ANKRD27, ANTXR2, APOBEC3B, ARHGAP21, ARL13B, ARL5B, ASAP2, ATL1, ATP8B1, BACH2, BBS7, BCAR3, BCL2A1,
BCLAF3, BDNF, BIRC2, BIRC3, BMP2, BNC1, BRIP1, C7orf57, CAB39, CAPRIN2, CCDC9B, CCL20, CCN1, CCN2, CCNA1, CCNYL1, CCT6A3P, CD200, CD274, CD55, CD83, CDC42EP2, CDK17, CDK2AP2, CEBPG,
CEMIP2, CEP170, CHMP1B, CHST15, CHST2, CHSY1, CLDN1, CLDN7, COXFA4L3, CREB5, CRELD2, CRY1, CSF3, CSGALNACT2, CSRP1, CXCL1, CXCL2, CXCL3, CXCL8, CYP24A1, CYP27B1, DAW1, DDHD2, DDIT3, DDX21,
DERL2, DIAPH3, DKK1, DNAJB11, DNAJB9, DNAJC10, DNAJC25, DNAJC3, DSC3, DUSP4, DUSP5, DUSP5P1, EAF1, EDN1, EGR3, EHD1, EIF5A2, ELL2, ELOVL4, ELOVL7, EMP1, EPCAM, EPHA2, EPPK1, EREG,
ERO1B, ETS1, EVA1C, EXOC8, EXT1, FAM107B, FAM110C, FAM13B, FAM167A, FAM177A1, FERMT2, FGF2, FLVCR1, FNBP1L, FOS, FOSL1, FOXD1, FOXQ1, FST, FZD8, G0S2, GBP1, GCH1, GCOM1, GEM,
GFPT1, GFPT2, GLIPR1, GLRX, GNL2, GOLGA6L5P, GOLGA8A, GOLGA8B, GOLGA8H, GORAB, GPAT3, GPRC5A, GRAMD2B, GREM1, GSAP, HACE1, HAS2, HBEGF, HERC2P9, HERPUD1, HIVEP1, HNRNPU, HOMER1, HPCAL1, HS3ST2,
HS3ST3A1, HSP90B1, HSPA13, HSPA5, HYOU1, IER3, IFFO2, IFNE, IFRD1, IGFL1, IKZF2, IL11, IL13RA2, IL1B, IL1R2, IL24, IL6, INHBA, INSIG2, ITGA2, ITPRIP, JARID2, JAZF1, KBTBD11, KBTBD8,
KCNK6, KCTD9, KDM7A, KIF3A, KLHL2, KLHL21, KLHL42, KRT18, KRT34, KRT75, KRT80, KRTAP2-3, LAMB3, LAMC2, LARP1B, LENG8, LIF, LINC00621, LINC01002, LIPG, LOC100130476, LOC100133660, LOC100286909, LOC100289049, LOC100289230,
LOC100505562, LOC100506076, LOC100506748, LOC100506935, LOC100507248, LOC100510377, LOC100510542, LOC153577, LOC158402, LOC285812, LOC338620, LOC401317, LRP8, LRRC8C, MACIR, MAFF, MALT1, MAMLD1, MANF, MAP1B, MAP2K3, MAP3K21, MAP4K4, MAT2A, METRNL,
MFHAS1, MFSD6, MGC70870, MICAL2, MICU3, MID2, MIR100HG, MIR22HG, MIR4453HG, MIR646HG, MLPH, MOB1B, MPP3, MPZL2, MSANTD2, MT1M, MTHFD2, MYADM, MYEF2, MYL7, MYO10, N4BP2, NABP1, NAGS, NAMPT,
NCEH1, NDRG1, NECTIN3, NEK7, NET1, NFXL1, NHS, NIBAN1, NPIPB5, NPTX1, NR4A2, NRBP2, NSRP1, NT5E, NUCB2, ODC1, OTUD6B, OXSR1, PALM2AKAP2, PALS2, PCDH7, PDIA4, PDIK1L, PDLIM5, PDZD8,
PEAR1, PFKFB3, PGBD5, PHLDA1, PIGA, PIP4P2, PLAT, PLAUR, PLD6, PLEKHA7, PLOD2, PNPLA8, PODXL, POLR3F, POP1, PPARD, PPL, PPP1R3C, PRPSAP1, PTGR2, PTGS2, PTHLH, PTP4A1, PTPN20, RAI14,
RAP1GAP2, RAPH1, RASA2, RASD1, RASSF3, RBM24, RGMB, RGPD8, RGS2, RIMKLB, RNASE4, RPIA, RPS24, RPS6KA3, RPS6KC1, S1PR1, SACS, SAMD8, SCG5, SDC4, SDF2L1, SDR16C5, SELENOK, SELENOS, SEMA4B,
SENP6, SERINC1, SERPINB2, SERTAD2, SGMS2, SH2B3, SH2D2A, SH2D5, SHCBP1, SHISA2, SHTN1, SLC12A7, SLC13A4, SLC30A1, SLC33A1, SLC35E4, SLC35G2, SLC41A2, SLC7A11, SLK, SMIM15, SMURF2, SNHG17, SNX30, SNX9,
SOX7, SOX9, SP6, SPAG1, SPATA2L, SPHK1, SPOCD1, SPRY2, SS18L1, ST3GAL5, STARD4, STBD1, STC2, STK17A, STK39, STYK1, SUCO, SYNE3, TAF1A, TAF5L, TFPI2, TGFA, THBD, TIMCC, TJP1,
TM6SF1, TMCC3, TMEFF1, TMEM154, TMEM158, TMEM200A, TMEM41B, TMEM87B, TNC, TNFAIP3, TOX2, TP53INP2, TPM4, TRAPPC6B, TWIST2, UAP1, UBE2J1, UGDH, UPP1, USP45, USP53, USP9Y, VEGFA, VGLL3, VLDLR,
WDR20, WDR47, WWP1, ZBED2, ZBTB2, ZBTB24, ZBTB41, ZEB1-AS1, ZFP69, ZNF165, ZNF23, ZNF236, ZNF267, ZNF283, ZNF347, ZNF432, ZNF468, ZNF542P, ZNF623, ZNF700, ZNG1F, ZNRF2, ZYX

Down-regulated or lower (177):
DLEU1, AHR, SIGMAR1, VPS25, EFCAB7, FILIP1L, PLA2G4A, CMPK2, GRAMD2A, SESN1, LOC100505946, CEBPD, TMEM138, CNRIP1, SHROOM2, ZNF883, CPA4, RHCG, LSM2, IFI6, ABTB3, HERC5, PRIM1, GPR87, ZNF22,
SULF2, SLC16A14, ANKRD36B, GIMAP2, DPH5, RUMY4, IFI35, USP18, IL20RB, HSPB1, CYP1B1, PPP3CA-DT, IFITM1, PTPRZ1, LMNB1, IFIT1, ATOSA, NTHL1, CXCL11, POLR2I, KIF18A, SETP4, NNMT, MND1, PTMAP5,
SPRR1B, RWDD2B, GLUL, GPHN, SLC25A12, PIK3R3, CDC25B, GSEC, TTK, PSRC1, HMMR, LOC100506325, ORAI3, TRIM6, PNRC1, H4C3, CCNA2, C14orf93, FAM117A, IFIT3, STRADB, PSMB9, ZNF750, UBE2L6, IRF2,
FABP5, CDK4, IFI44L, TMEM187, OAS1, ANKRA2, PA2G4, CCNG1, NFIL3, MTLN, ANKEF1, BAG3, METTL25, PEX11B, BUB1B, TCF4, INAVA, DNAJB4, IFIT2, CYP1A1, DENND2B, SLC24A3, NDUFA3, KRT1, NUDT6,
PFKM, ACTMAP, TPX2, ZNF32, EFNA1, TXNIP, LOC100233156, MX1, BTN3A2, KANK4, SERPINB3, ID3, TMEM117, IGFBP3, NCAPH, PRICKLE2, TP53TG1, AKR1B10, DNER, LOC100507516, ANKRD17, TNFSF10, KLHL13, ISG15, TRMT1L,
KIF2C, LRIG3, PCYOX1L, MRPL34, KBTBD3, ORC1, SFRP1, LGALS7B, NMRAL1, DIS3L, ADA, SPRR1A, KLHDC8B, KRTDAP, NIF3L1, MARCKS, MBD5, FIRRM, RFX2, FAT2, CUX2, TATDN3, RAB7B, SLFN12, RASA4,
SACK1D, TRIM22, S100A9, SLITRK5, GYG1, AKR1C3, FLRT3, C15orf61, SLITRK6, CKS2, ZFYVE26, AKIP1, GPAM, TNFRSF21, HSPBAP1, CRISPLD1, KRT16, MX2, HJURP, MRPL2, CD1D, KIF20A, NDC80, IFI27, SKA1,
S100A8, RNF135

Set: MALAT1 OE human GSE9951 sample 1574
Study: GSE9951
